Organism: Mus musculus
Source: Enrichr library RummaGEO DrugPerturbations 2025
Set type: genes differentially expressed after treatment with a drug or compound
Resource: https://rummageo.com/

Up-regulated or higher (1670):
Rmdn1, Fsd2, Sos2, Tbc1d20, Agpat3, Kansl3, Chp1, Atl3, Pitpnm2, Ucp2, Echdc3, Arhgap20, Pgm1, Bag1, Comtd1, H6pd, Smoc1, Fam13a, Sema4b, Mlycd, Tomm40l, Clstn3, Kcnk4, Ppdpf, Cd99l2,
Stat1, Apba3, Ndufa13, Gpr146, Tmem182, Hormad2, Abhd12, Hmgcs2, Ecsit, Dusp28, Lpgat1, Cisd1, Chchd2, Kcmf1, Rxrg, Prrg1, Dyrk1b, Hmox1, Dld, Arhgap5, Mrps35, Abcb7, Alg9, Pex3, Mrpl3,
Mrs2, Rassf6, Mmp15, Ccnl1, Abcb9, Ypel5, Mrpl20, Jagn1, Mmd, Mapk14, Lpar4, Larp1b, Ak4, Pink1, Exoc6, Nt5c2, Pfkp, Mtfp1, Mff, Slc25a22, Sh2b2, ZNF438, Mrpl27, Prelp, Rxrb,
Abhd15, Cebpa, Esyt2, pc, Ubd, Sirt5, Ppp1r3d, Mul1, Fhl1, Nlrc5, Gbe1, Pde1c, Pgrmc2, Atp5pd, Abcd2, Aco1, Rnpc3, Adam12, Gyg1, Cpeb4, Arap2, Pfkfb1, Prkaca, Tmbim6, Dcaf6,
Dlat, Cfap410, Agbl3, Echs1, Xpot, Fitm2, Nudt15, Tmem134, Vsig10l, Pomt1, Smim41, Lias, Pnpla8, Dnm1l, Abcb8, Mrps34, Eci2, Pla2g6, Hagh, Cox7b, Clmn, Klhl25, Ndufs7, Uba7, Bcap31,
Nbeal1, Lrrc58, Slc25a34, Slc2a4, Dhrs7b, Paqr4, Armcx1, Ccnl2, Endog, Higd2a, Slc36a2, Cyb5b, Psme2, Fgf1, Iscu, Ginm1, Acer2, Slc44a3, Ndufs8, Tmem41b, Acsf3, Sik2, Nup210, Gstz1, Tro,
Zyg11b, Lctl, Cox8a, Bola3, Adora1, Romo1, Pick1, Rsrp1, Acss3, St7l, Adck2, Zfyve26, Btbd1, Rsad1, Prkaa2, Dhrs11, Plekhf2, Uri1, Adissp, Nav3, Micos10, Klhl9, Niban1, Fads3, Zfand5,
Ndufa10, Dhdh, Lgals4, Stx1b, Slc22a14, Slc27a4, Fermt1, Pim3, Ndufa9, Pex5, Lcorl, N4bp2l1, Tmem179, Clcn3, Urb1, Ndufv3, Eeig1, Coq10a, Ccnd2, Ndufb11, Nid1, Kcnk3, Ndufb7, Pex13, Vegfa,
Nacc2, Cox4i1, Tmem184b, Akap13, Pgk1, Rmnd5a, Vwa8, ADH1C, Ube3a, Slc26a6, Flrt1, Isca2, Kxd1, Cecr2, Gnpat, Adhfe1, Tsga10, Stard5, Hfe, Klf11, Adipoq, Tomm70a, Iba57, Atg16l1, Extl1,
Slc2a9, Fbxo8, Mrpl51, Cyp4b1, Kdm4b, Cyth1, Impa2, Snrk, Atf5, Phgdh, Nars2, Abhd16a, Parp6, Adprs, Pyurf, Epor, Col27a1, Slc16a1, Mif4gd, Pef1, Sipa1l1, Luc7l2, Mc5r, Dym, Thrsp,
Prg4, Tlcd1, Kif3a, Plxna2, Pex7, Supv3l1, Ablim1, Hemk2, Hlcs, G3bp2, Clock, Dnaja3, Chst15, Acad11, Alg11, Hipk3, Retreg3, Nudt7, Taco1, Herc3, Alad, Mrap, Grk5, Agrn, Slc30a9,
Fam241a, Hycc2, Foxred1, KIAA0040, Ebf1, Abhd18, Scarb1, Cd36, Tmem60, Dcph1, Sorbs1, Atp5mj, Dcun1d3, Coxfa4, Abca1, Tspan14, Bltp2, Bnip3, Trpv3, KIAA0408, Uqcrb, Ccnt2, Gapdh, Sort1, Chchd3, Prkag2,
Ciao3, Cox6c, Nbr1, Peg10, Zc3h12a, Esrra, Ndufa2, Rnf144a, Trak1, Aco2, Sar1b, Msra, Rhof, Cdpf1, Tnrc6b, Acsl1, Tom1l2, Tlr8, Tgm2, Nr3c1, Abcg1, Rreb1, Retn, Ppara, Ccni,
Mcat, Ell2, Cox6b1, Elmod3, Aifm2, Pdpr, Thrb, Trp53inp2, Hint3, Mif, Sesn2, G0s2, Ndufb6, Abcc4, Mtch2, Hint2, Kmt5b, Tbc1d13, Tasor, Slc5a6, Rmnd1, Npepl1, Aldoa, Gatad1, Ryr2,
Hadha, Ddhd2, Mfge8, Ogdh, Arhgef37, Rpe, Aplp2, Mpdu1, Hacl1, Grhpr, Lrba, Slc38a6, Lss, Mospd1, Gprc5c, Adcy6, Spon1, Bckdk, Nus1, Ypel3, Ndufv1, Atf2, Mterf3, Krt80, Ldha,
Rnf5, Atxn2, Pnrc1, Slc24a3, Atp2b4, Pitpnm1, Lcor, Angptl8, Fem1a, Ptgr2, Mfn2, Papolb, Acadm, Lactb2, Sys1, Gid4, Mmgt1, Zmynd12, Lrig2, Ddx59, Hpgds, Uqcrh, Atp5pb, Ncoa4, Pnpla2,
Ehd2, Tomm22, Lonp1, Vldlr, Clybl, Marchf7, Prpf38b, Paqr9, Ttc7b, Tesk1, Rc3h1, Abcb6, Ngfr, Hcfc1r1, Mtpap, Sbk1, Cdc27, Impdh1, Amer1, Isoc1, Ankzf1, Nectin2, Fgf10, Hrct1, Ivns1abp,
Dram2, Rpia, Vars2, Yipf6, Mrpl43, Ndufa5, Klhl24, Wnt5a, Unc119, Ptcd3, Egfl7, Smim14, Nudt8, Rnf185, Fign, Itga6, Ube2w, Alas2, Perm1, Gpx4, Pla2g12a, Macrod1, Opa1, Slc25a46, Col6a1,
Poldip2, Picalm, Mtres1, Clpb, Atp5mc3, Pikfyve, Dtx4, Dcaf11, Lyrm1, Ndufaf4, Ccser2, Lgals12, Cnnm2, Pgam1, B3glct, Comt, Cbx4, Tcaim, B3galt1, Dnajb9, Tgfbrap1, Fastkd1, Lpin1, Ccdc30, Atp6v1e1,
Pcsk4, Lonp2, Ypel2, Nos3, Cyb5rl, Thumpd3, Mdh2, Mkln1, Tet3, Flad1, Dmxl2, Trappc8, Hibadh, Coq6, Uqcrq, Tbc1d24, Cmbl, Krt36, Slc9a6, Tada2b, Atg4d, Tmem140, Parp9, Pck1, Gnai1,
Sox6, Slc25a10, Prr5l, Parm1, Txlng, Sycp2, Ppm1k, Jph1, Kdm7a, Dhrs9, Timm10, Agl, Hsd17b12, Gpr152, Fgf21, Mgst3, Epb41, Rmc1, Rbm47, Smurf2, Sltm, Cidea, Zkscan8, Ndufa7, Prdx3,
Tmem106b, Mfsd12, Dbndd2, Dnajc15, Rilp, Znrf2, Poln, Pop5, Tia1, Ech1, Iars2, Aldh9a1, Ufl1, Mrpl15, Rnf11, Aox1, Insr, Stradb, Idh1, Nmnat1, Trim25, F11r, Tmem170b, Hsd3b7, Extl3,
Ucp3, Pus10, Pdxk, Tmem161b, Cyp2u1, Spg21, Dgke, Rtp4, Vcpip1, Atp5f1e, Itih5, Mgst2, Cdc37l1, Mgat4b, Ap5m1, Dnajc11, Nat8l, Plpp6, Armc1, Phyhd1, Mme, Mbtd1, Cs, Bscl2, Agpat2,
Pdk1, Cant1, Ywhag, Gfm1, Arhgef28, Cpa3, Maco1, Stk40, Ndufc2, Uqcr11, Anxa2, Tektip1, Mfsd8, Ephx2, Bag4, fh, Tank, Lyrm7, Mindy1, Rhbdd1, Plcb2, Svep1, Etfrf1, Kdm5a, Acss2,
Nipsnap1, Mrpl47, Gpr15lg, Ifngr1, Pla2g2e, Katnal2, Ak3, Csad, Kdm5c, Ism1, Etv3, Qki, Tex2, Sgta, Mical3, Adtrp, Sulf2, Smim20, Pdp2, Ppm1a, Ndufa1, Hmgb3, Yipf4, Pcyt2, Rnf125,
Slc25a26, Sbsn, Cth, Kmt5c, Dmxl1, Spry4, Myo19, Slc1a5, Gck, Higd1a, Cyb5r1, Mto1, Fabp5, Pttg1, Trmt13, Gprasp3, Ganc, Cdip1, Vdac2, Sh3pxd2a, Rrm2b, Rgcc, Alas1, Decr2, Cavin2,
Cyc1, Zbtb16, Clk1, Tysnd1, Epm2a, Entpd5, Dop1a, Ubl3, Tlcd4, Ppp2r5b, Cycs, Cpt1a, Tmem259, Dalrd3, Traf4, Lman2, Cdk6, Dag1, Trim44, Ubxn2a, Pdpk1, Ndufa8, Papln, Mrps17, Ndufa6,
Xiap, Ywhab, Ndufb1, Hoxa4, Cop1, Chrdl1, Apmap, Wwtr1, Acacb, Fkbpl, Fam20c, Tmem126b, Hcar2, Cog4, Tcn2, Chst13, Rtn4rl1, Slc25a51, Nudt12, Slc27a1, Zbtb7b, Khdc4, Ociad1, Prkar2b, Ccdc3,
Zbtb5, Atg13, Mapk8ip3, Tob1, Nr2c1, Narf, C1qtnf12, Syne1, Pxmp4, Uros, Col15a1, Ano10, Ngly1, Mob4, Eif5, Blcap, Pfkl, Gtf2ird1, Aldh1l2, Pcgf5, Adamts12, Wdfy2, Coq9, Cdk14, Atp5f1a,
Lipa, Natd1, Wdr45, Tspo, Brap, Vegfb, Plin5, Ric8b, Sowahc, Nfe2l1, Tomm40, Fcgrt, Coq3, Ss18l2, Pdha1, Mtarc2, Enc1, Ncbp2as2, Arel1, Mavs, Azin2, Osbpl2, Myh11, Atp5mk, Dusp22,
Lyrm9, Tlcd2, Sdhb, Crebrf, Ndufs2, Gosr1, Gpt, Yif1a, Pkdrej, Saraf, Unc13b, Dmrt2, Por, Psme1, Efna5, Fmo1, Cox10, Atp2a3, Eif4b, Hk2, Hccs, Dipk1b, Smpd2, Sod2, Etfa,
Ppcs, Ubac1, Dennd1a, Trappc2, Angptl4, Ndufa3, Hsd17b4, Tiparp, Klhl5, Adipor2, Tmem120a, Fzd4, Psmb5, Celsr3, Megf9, Ttc38, Ppp1r3b, Trmt2b, Timm21, Scarb2, Fuom, Nbeal2, Spata6l, Apex2, Slc25a16, Gda,
Tmem143, Nfib, Cnksr3, Rhot1, Ca13, Dnajc19, Zc3h6, Tmem106a, Bckdhb, Cped1, Vps13c, Piezo1, Mtx2, Ncor1, Cpt2, Hmgcs1, Hadhb, Tspan12, Ssh2, Armcx4, Foxo1, Atp5mc2, Cox11, Camsap2, Plpp5,
Tenm4, Mmd2, Slc13a4, Sec61a2, Acadvl, Coa3, Fbh1, Pmm1, Ndufa12, Tapt1, Atp13a3, Krcc1, Rhbdd2, Abhd5, Trarg1, Zfp655, Ncoa1, Mpzl2, Uqcr10, Fam161b, Psmd4, Aff4, Zfp703, Ndufv2, Rab3a,
Vkorc1l1, Dysf, Smurf1, Pmpcb, Ermp1, Naa40, Clec16a, Naa30, Eif4ebp1, Vdac3, Tefm, Gprc5b, Tppp, Txnip, Atrn, Cdc73, Mrpl30, Ankef1, Pde3b, Cox14, Hdhd2, Asns, Gale, Hipk2, Pwwp3a,
Mcts1, Ndufs5, Mars1, Ddx4, Ubn2, Hadh, Cox5a, Ndufc1, Mreg, Nhsl2, Kcnma1, Cox7a2l, Cox7a2, Nnat, Mtor, Usp48, Klb, Tafazzin, Slc33a2, Ap1g2, Cavin1, Gramd1b, Uhmk1, Gnao1, Il31ra,
Pex6, Ing4, Mgrn1, Acvr2a, Me1, Chpt1, Cpeb2, Oxa1l, Cpeb3, Prxl2a, Smim10l1, Palmd, Il17rc, Uck1, Ppp2r5a, Bckdha, Hexim1, Insig1, Dnaaf9, Lypd1, Marchf6, Pex19, Chrna2, C1d, Nudt5,
Ca2, Pcnx1, Ptp4a1, Them4, Ndufaf3, Ncoa7, Ggnbp2, Coa5, Adcy5, Bnip3l, Ap3s1, Tmeff1, Grpel1, Hspd1, Zfyve21, Frey1, Ddo, Acsl3, Fmc1, Pdhx, Ppargc1a, Dmac2l, Dgat1, Amacr, Pex16,
Cib2, Uqcc1, Tmem131l, Rora, Antkmt, Tmem53, Acot13, Mtm1, Mrps5, Lpar6, Mid2, Suclg1, Htatsf1, Usf3, Irs2, Lpl, Rilpl2, Fam162a, Akap8l, Pex11a, Brcc3, Gys2, Tdrp, Ptpn14, Slc22a23,
St3gal6, Cox15, Adig, Coa8, Aqp7, Rbpms2, Smim36, Cxcl16, Mafg, Atpaf2, Gng2, Rorc, Slc25a19, Sypl1, Marveld1, Vps13d, Zeb2, Lmbr1, Coro1b, Nrip1, Etfdh, Osbpl11, Plin1, Gys1, Rhbdd3,
Slc25a42, Dnmt3a, Rhobtb1, Noct, Npffr1, Ndufb8, Smpdl3a, Tbl1xr1, Psat1, IFI27L2, Syap1, Lmtk2, Cul2, Slc25a33, Cmpk1, Pkp2, Thoc2, Leng8, Elovl3, Letm1, Tmed5, Strn, Acvr1c, Tmem35b, Ghitm,
Derl1, Neurl4, Calr3, Sucla2, Tspan15, Slc25a44, Adck1, Aldh4a1, Tob2, Hpdl, Atp5pf, Clk4, Abraxas1, Tusc2, Mia2, Bcorl1, Rb1, Mrpl55, Tsc22d3, Map3k8, Mief2, Ptpa, Chchd4, Nr1h3, Ppa2,
Pex11g, Pigl, Alcam, Mocs2, G6pdx, Prkce, Atpsckmt, Ppfibp1, Mrpl34, Rabac1, Nedd4l, Cryzl1, Itgad, Hyal2, Psen2, Idh3g, Erlin2, Aldh6a1, Parp10, Exd1, Ffar2, Ankrd40, Coa7, Akap7, Rnf24,
Tm7sf2, Cebpg, Cluh, Slc33a1, Ndufa11, Xpnpep3, Atp5f1d, Pdk4, Spata22, Acads, Ralgapa2, Plekhm1, Tnfaip8, Sephs2, Mrpl45, Slc4a4, Prelid3b, Lipg, Rtn4ip1, Usp46, Miga2, Blvra, Angptl6, C8g, Maip1,
Slc22a5, Ccdc47, Uqcrc2, Lpcat3, Lypla1, Rps6ka3, Ttc3, Map9, Pmvk, Sh3glb2, Napepld, Coro6, Cyp26b1, Col6a2, Lipe, Pik3ap1, Mtif2, Ndufb2, Trit1, Echdc1, Tkt, Acadl, Ebf2, Ap5s1, Dhx32,
Rarres2, Grsf1, Trmt10c, Tmem266, Cd300lg, Spaar, Timm9, Txnrd2, Etnk1, Ankrd24, Ddt, Lrrc39, Thoc5, Cdkn1a, Lama4, Snx10, Dcst2, Rps6ka5, Cav2, Sgms1, Sdhd, Fgfrl1, Trim66, Hsdl2, Plaat3,
Frat1, Qdpr, Wdr13, Sdhc, Cyp4v3, Itpka, Grina, Ca5b, Cenpv, Commd3, Lrrc8d, Pccb, B3galt2, Nabp1, Atp5mf, Larp4, Hspa9, Tns1, Cep85l, Dlst, Abhd3, Radil, Arl4a, Bcat2, Abhd17b,
Fgd4, Gatd3a, Mmadhc, Bltp3a, Scarf1, Lhfpl2, Sh3glb1, Fbxo9, Immt, Dbi, Atad1, Gpat3, Tomm6, Plin4, Mapk8, Ankrd44, Ankrd17, Fzd1, Tnxb, Slc25a11, Coasy, Sptlc3, Dpm1, Prr5, Hspb8,
Slc25a36, Uqcrc1, Tigd2, Ptk2b, Clpp, Ltc4s, Mcrip2, Vps54, Rnf14, Tpi1, Itpk1, Mmachc, Trmu, Fdx1, Slc16a8, Rab3ip, Metap1d, Slc20a2, Dusp3, Tmem245, Acbd5, Rnf4, Eprs1, Pdxp, Mpp7,
Fam117a, Kbtbd11, Ttyh2, Atp5f1c, Tbc1d31, Mdh1, Usp38, Phospho2, Bltp1, Sycp3, Uckl1, Lgals3bp, Mmab, Egln1, Cdkl3, Ptges, Letmd1, Afg1l, Fam107a, Ube2b, Spring1, Gne, Crat, Fabp4, Cox7a1,
Rita1, Gzf1, Ndufb3, Atp5mg, Rbp4, Mindy2, Zfp770, Tmem135, Mocs1, Itprid2, Aldoc, Kdm6b, Mgst1, Atraid, Atosa, Lrif1, Dbt, Atp5po, Ciapin1, Timcc, Chd7, Mrpl12, Cope, Fev, Phospho1,
Tmem205, Mau2, Ralgps1, Trib3, Samm50, Acta1, Rps27a, Tmem45b, Fam107b, Rnpepl1, Plbd1, Nadk, Rmi1, Tecr, Epb41l2, Emg1, Pag1, Ube2h, Ndufs4, Tmcc3, Apod, Zfp423, Emc6, Phlda3, Lamtor2,
Copz2, Akr1b1, Egln3, Gcsh, Stat5a, Spryd7, Sirt3, Mtmr1, Mlxipl, Ppp1r15b, Oxnad1, Txn2, Ndufb10, Oxsm, Tapbp, Dnaaf5, Fam217b, Ptpn4, Srcin1, Itpr2, Col6a3, Atp11b, Xrcc3, Cpped1, Reep5,
Emc2, Cimap1c, P2rx1, Htra3, Gabpa, Tax1bp1, Dglucy, Trim14, Znfx1, Timm44, Dock11, Apol6, Rbm5, Hacd1, Phyh, Decr1, Mkks, Bhlhe41, Fastk, Ahcyl2, Cox17, Micos13, Gdf5, Sgpl1, Zbtb18,
Marchf5, Atp9a, P2rx3, Tbrg4, Brpf3, Prlr, Cox6a2, Nudt13, Rheb, Dolpp1, Dtx2, Sptbn5, Ndufaf1, Slc35a3, Abcc5, Cpt1b, Carf, Psma1, Whamm, Tex264, Cox6a1, Cox7c, Ndufs1, Pdk2, Sc5d,
Gcnt2, Isca1, Ldb3, Rdh14, Slc6a9, Prune1, Arrdc2, Acaa2, Hsd17b8, Mcee, Ormdl3, Ppif, Pex14, Akap1, Mgll, Inca1, Aspa, Muc2, Celf2, Crot, Sfxn5, Atp5f1b, Acat1, Nol4l, Pgls,
Pigq, Sgk3, Atf3, Cyren, Pdhb, Tmem120b, Taldo1, Hibch, Hsd17b10, Prdm11, Atp6v0b, Tmem168, Slc25a39, Kcnb1, Rab5if, Tlcd3b, Zscan26, Ffar4, Slc16a4, Wipi2, Pgd, Psma6, Nsun3, Csnk1a1, Acaa1a,
Acad10, Uqcrfs1, Mpc1, Mtus1, Jtb, Btg1, Fhip1b, Pck2, Phka2, Oxld1, Idh3b, Pde1b, Glrx5, Pts, Dtx3l, Tmx2, Zfp91, SERHL2, Mrps2, Ube2q2, Mmut, Fabp3, Adamts9, Abca2, Coq8a,
Stk38, Slc25a20, Mycbp, Dgkd, Nudt19, Ackr4, Rabep1, Cox19, Mcur1, Trim56, Ablim2, Timm17a, Dennd2d, Sucnr1, Mat2b, Erap1, Hacl2, Coq5, Ptprm, Ptges2, Acaca, Col3a1, Sfxn1, Slc25a1, Nap1l4,
Pcyox1, Vdac1, Araf, Sacm1l, Ppa1, Ric1, Pigp, Fam53b, Sh3kbp1, Tmem11, Pcmtd1, Tbc1d4, Bcl6, Pnisr, Bfar, Hsd11b1, Crls1, Hspa12b, Lmf1, Elmod2, Gpcpd1, Phb1, Rgs7, Enpp4, Gars1,
Clpx, Sec24b, Chst11, Ndufs3, Afg3l2, Pcca, Bsg, Pank1, Ddx28, Golgb1, Gfm2, Scp2, Ppargc1b, Soat2, Rbpms, Txndc11, Tle3, Mknk2, Pltp, Retsat, Pfkfb3, Nipsnap2, Ctcfl, Nrg4, Timm22,
Trmt9b, Cidec, Tshr, Mims1, D5Ertd579e, Gpbp1l1, S100a1, Plod1, Chkb, Aatk, Chchd10, Acly, Chrnb2, Chchd6, Coro7, Oxsr1, Apoc3, Cpb1, Dhrs3, Marchf2, Eppk1, Cox5b, Nadk2, Dcaf8, ZNF644,
Tbc1d32, Fah, Clec3b, Mrpl42, Lrpprc, Rtn3, Bzw2, Galnt15, Ubr3, Daam1, Mrps23, Rmdn3, Reep6, Shpk, Wdr97, Gtpbp2, Etfb, Pald1, Btc, Rhot2, Dusp10, Tmem70, Sdha, Slc7a11, Cacna2d4,
Dixdc1, Ndufb5, Sh3tc1, Ndufb9, ISOC2, Dlc1, Gtf2a1, Mxd4, Abcd3, Cbr4, Arhgef6, Plcb1, Rtf2, Ak2, Raph1, Wdr93, Ncan, Ipo9, Adap1, Eci1, Slc25a3, Paox, Zhx1, Akt2, Hcar1,
Lnpep, Mrpl38, Vsir, Dolk, Lzic, Ndufab1, Optn, St3gal4, Ppp1cb, Ccdc63, Adrb3, Apoo, Mthfd2, Ints6, Atg101, Jak3, Paxbp1, Ppp1r1a, Phb2, Steap4, Pkn1, Ndufs6, Slc48a1, Ralgapa1, Hbp1,
Acsf2, Wars1, Glrx, Mtfr1l, Nkiras2, Cflar, Acyp2, Slc25a5, Hprt1, Gpr155, Sod1, Stard7, Ubqln1, Ppip5k1, Emc9, Slc25a25, Pcf11, Ndufb4, Atg12, Col5a3, Tmem147, Plin2, Mrps18b, Idh3a, Mpc2,
Slc18b1, Dcaf4, Dnah3, Ctsd, Pi15, Dlec1, Mip, Ehhadh, Bcl2l13, Otop1, Zcrb1, Sntb1, Fam110d, Ero1a, Dhcr7, Acox1, Acp6, Tmem33

Down-regulated or lower (1384):
2900026A02Rik, Aak1, Abcb1b, Abl1, Abl2, Abr, Acta2, Actb, Actg1, Actn1, Actn4, Actr2, Actr3, Acvr1, Ada, Adam8, Adam9, Adamts5, Adamts1, Adamtsl4, Adcy7, Adcyap1r1, Adgra2, Adgrg6, Adss2, Aebp1,
Agap1, Agt, Ahctf1, Ahcy, Ahnak, Ahnak2, Ahr, Aida, Akt1, Akt3, Alms1, Alpl, Alyref, Amot, Ampd2, Anapc1, Anapc5, Angptl2, Ank, Ank1, Ankrd1, Ankrd28, Ankrd50, Ankrd52, Anln,
Ano6, Anp32b, Anp32e, Antxr1, Antxr2, Anxa1, Anxa3, Anxa6, Ap2a1, Apaf1, Apbb2, Apob, Aprt, Aqp1, Arf3, Arhgap11a, Arhgap21, Arhgap22, Arhgap28, Arhgap31, Arhgap35, Arhgdia, Arhgdib, Arhgef10, Arhgef10l,
Arhgef17, Arhgef25, Arhgef40, Arhgef5, Arid5b, Arl4c, Armcx2, Arnt2, Arpc1b, Arpc2, Arrdc3, Arsj, Dok1, Asap1, Aspm, Ass1, Asxl1, Atad2, Atad5, Atic, Atm, Atp1a1, Atp2b1, Atp6ap1, Atp8b2,
Aurka, Aurkb, Axl, B3galnt1, B4galnt1, B4galt2, B4galt5, Bard1, Basp1, Bbs12, Bcar1, Bcat1, Bcor, Bcr, Bdnf, Bex3, Bgn, Bhlhe40, Bicc1, Birc5, Bltp3b, Bmf, Bmp1, Brip1, Bub1,
Bub1b, Bub3, Cacna1c, Cacnb3, Cad, Cald1, Calm1, Calm2, Calm3, Calr, Calu, Camk1d, Camkk1, Cand1, Cand2, Canx, Capg, Capza1, Capzb, Carm1, Casp2, Cav1, Cbx5, Cbx6, Ccbe1,
Ccdc102a, Ccdc6, Ccdc80, Ccdc9b, Cchcr1, Ccl2, Ccn1, Ccn2, Ccn3, Ccn4, Ccn5, Ccna2, Ccnb1, Ccnb2, Ccnd1, Ccnf, Cct2, Cct3, Cct6a, Cct7, Cct8, Cd109, Cd24a, Cd276, Cd44,
Cd63, Cd9, Cdc20, Cdc25b, Cdc25c, Cdc37, Cdc6, Cdca2, Cdca3, Cdca4, Cdca5, Cdca8, Cdh2, Cdk1, Cdk4, Cdk5rap2, Cdr2l, Cdt1, Cdv3, Cemip2, Cenpa, Cenpe, Cenpf, Cenpi, Cenpn,
Cep170, Cep170b, Cep192, Cep250, Cep55, Cerk, Cers5, Cers6, Cfd, Cfl1, Chaf1a, Chaf1b, Chd3, Chmp4c, Chpf, Chst1, Chtf18, Cic, Cip2a, Cish, Cited2, Ckap2, Ckap2l, Ckap4, Ckap5,
Clcf1, Clcn5, Clic1, Clspn, Clstn1, Cltc, Cmtm3, Cmtm7, Cnn2, Cnn3, Cnot6, Cnot9, Col12a1, Col16a1, Col1a1, Col1a2, Col4a1, Col4a2, Col4a5, Col5a1, Col5a2, Col8a1, Colec12, Colgalt1, Copa,
Copg1, Coro1c, Cp, Cpe, Cplane1, Cplx2, Cpne2, Cpsf2, Crabp2, Creb3l2, Creb5, Crim1, Crip2, Crlf1, Crtap, Crybg3, Cse1l, Csf1, Csf2rb, Csrp1, Ctdsp2, Ctnna1, Ctnnb1, Ctps1, Ctsb,
Ctsl, Cttn, Cttnbp2nl, Ctxnd1, Cubn, Cul7, Cxcl12, Cyfip1, Cyp1b1, Cyp39a1, Cyth3, Dbf4, Dbn1, Dcaf7, Dchs2, Dclk1, Dctd, Ddah1, Ddah2, Ddb1, Ddost, Ddr1, Ddr2, Ddx21, Ddx39a,
Depdc1a, Desi2, Dgkz, Dhcr24, Cit, Dhfr, Dhx15, Dhx9, Diaph3, Dis3, Dlg5, Dlgap5, Dnajc10, Dnajc13, Dnmt1, Dock1, Dock5, Dock8, Dpp3, Dpy19l3, Dpysl2, Dpysl3, Dsel, Dst, Dstn,
Dtl, Dusp14, Dusp5, Dusp7, Dut, Dync1h1, Dynll1, Dzip1l, Dzip3, E2f7, E2f8, Ece1, Ecm1, Ect2, Eef1a1, Eef1d, Eef1g, Eeig2, Efemp2, Efnb2, Eftud2, Egr1, Ehd4, Lbp, EIF2S3,
Eif3b, Eif4b, Eif4h, Eif5a, Elf4, Elovl6, Emilin1, Emilin2, Eml1, Emp1, Emp2, Emp3, Enah, Eng, Enpp1, Enpp3, Epb41, Epb41l1, Nbl1, Epb41l3, Epha2, Ephb3, Ephb6, Epn2, Eps8l2, Erbb2,
Ercc6l, Errfi1, Espl1, Erf, Ets1, Ets2, Etv4, Evc, Evl, Ewsr1, Exo1, Ezr, F2r, Fam111a, Fam114a1, Fam171a1, Fam171b, Fam20a, Fam91a1, Fanca, Fancd2, Farp1, Fat1, Faxc, Fblim1,
Fbln2, Fbln5, Fbln7, Fbn1, Fbxo5, Fem1b, Fen1, Fgd3, Fgf2, Fgf7, Fgfr1, Fhdc1, Fhl2, Fhl3, Fignl1, Filip1l, Fkbp10, Fkbp1a, Fkbp5, Flna, Flnb, Flnc, Fmn1, Fmnl2, Fmnl3,
Fn1, Fnbp1l, Fndc3b, Fnip2, Fosl1, Fosl2, Foxc2, Foxg1, Foxm1, Foxn3, Frmd4a, Frmd6, Frrs1, Frs2, Fstl1, Fstl3, FTL, Furin, Fzd2, G2e3, G3bp1, Gadd45b, Galns, Galnt10, Galnt13,
Galnt2, Gart, Gas1, Gas2l3, Gatad2a, Gba1, Gcn1, Gcnt4, Gen1, Gfod1, Gfra1, Gga2, Ggta1, Gla, Glg1, Gli3, Glipr2, Glis2, Glis3, Glmp, Gna14, Gnai2, Gnai3, Gnas, Gnb4,
Gng10, Gng12, Gnl1, Gns, Golm1, Golm2, Got2, Gpc1, Gpnmb, Gpr161, Gpr176, Gprc5a, Gpsm2, Gpx3, Grem1, Grem2, Gsn, Gspt1, Gtse1, Gusb, Gxylt1, Gxylt2, H13, H1f0, H1f1,
H1f4, H1f5, H2ac19, H2ac20, H2ac4, H2ax, H2az1, H3c1, H3c13, Hacd4, Hat1, Haus6, Hbegf, Hcfc1, Hdac7, Hdgf, Heatr5a, Heg1, Hells, Hexb, Hhipl1, Hip1, Hivep3, Hjurp, Hk1,
Hmga1, Hmga2, Hmgn1, Hmgn2, Hmmr, Hnrnpa1, Hnrnpul1, Cpd, Homer3, Hoxb9, Hp, Hrob, Hs2st1, Hs6st2, Hsp90ab1, Hsp90b1, Hspa5, Hspb7, Hspg2, Huwe1, Hyou1, Dap, Ier5, Ier5l, Ifi30,
Ift122, Ift80, Igf1r, Igf2r, Igfbp4, Igfbp6, Igfbp7, Igsf3, Igsf8, Il13ra1, Il17ra, Il18rap, Il1rl1, Il1rn, Il4ra, Il6ra, Il6st, Ildr2, Ilf2, Ilf3, Ilk, Impa1, Impdh2, Incenp, Inf2,
Inhba, Inhbb, Ints1, Ints5, Ipo4, Ipo5, Iqgap1, Iqgap3, Irf2bpl, Irf4, Itga11, Itga3, Itga5, Itgav, Itgb1, Itgb5, Itih2, Itih4, Itm2c, Itpr3, Itprip, Itpripl2, Jak1, Jcad, Jpt1,
Jpt2, Jun, Junb, Jup, Kank2, Kars1, Kcnh2, Elk3, Kcnj15, Kctd10, Kdelr2, Kdelr3, Khdrbs1, Khsrp, KIAA0930, Kif11, Kif14, Kif15, Kif18a, Kif18b, Kif20a, Mpp1, Kif20b, Kif22, Kif23, Kif26b,
Kif2c, Kif3c, KIF4A, Kirrel1, Klf5, Kmt2a, Knl1, Knstrn, Kntc1, Kpna2, Kpnb1, Krt19, Ksr1, Lama5, Lamc1, Lamc2, Lamp1, Large1, Lasp1, Layn, Lfng, Lgmn, Lgr6, Lhfpl1, Lifr,
Lig1, Lima1, Litaf, Lix1l, Lmna, Lmnb1, Lmo7, Lox, Loxl1, Loxl3, Loxl4, Lpar1, Lpcat1, Lpin3, Lpp, Lrch2, Lrig1, Lrp1, Lrp8, Lrrc32, Lrrc75a, Lrrc8c, Lrrfip1, Lrrk1, Lrrk2,
Ltbp1, Lxn, Ly75, Macf1, Mad1l1, Maged1, Maged2, Magi3, Man1a2, Man2a1, Map1a, Map1b, Map1s, Map3k3, Map4, Map7d1, Mapk6, Mapkapk2, Mapre1, Marcksl1, Masp1, Mast2, Mbtps1, Mcam, Mcc,
Mcf2l, Mcm10, Mcm2, Mcm3, Mcm4, Mcm5, Mcm6, Mcm7, Mcub, Mdc1, Mecom, Med13l, Med14, Medag, Melk, Metrn, Metrnl, Mex3a, Mex3d, Mfap3l, Mfap5, Mfhas1, Mfsd1, Mgp, Mical2,
Micall1, Micall2, Micu1, Minpp1, Mis12, Mis18bp1, Mki67, Mlec, Mllt1, Mllt3, Mmp11, Mmp14, Mmp2, Mob3a, Mgat2, Morf4l2, Mprip, Mpzl1, Mrc2, Mrtfa, Mrto4, Msn, Msrb3, Mtap, Mtch1,
Mtcl1, Mtcl2, Mthfd1, Mtmr10, Mtmr11, Mtmr4, Mtss2, Mtus2, Mxra7, Mxra8, Myadm, Mybbp1a, Mybl2, Mycbp2, Myh9, Myl6, Myl9, Myo10, Myo1e, Myo5a, Myo7a, Myo9b, Myof, Naa15, Nab2,
Nacc1, Nans, Nap1l1, Nav1, Nav2, Ncam1, Ncapd2, Ncapg, Ncapg2, Ncaph, Ncaph2, Nceh1, Ncln, Ncoa3, Ncor2, Ncs1, Ncstn, Ndc80, Ndrg4, Ndst1, Neb, Nectin1, Nectin3, Nek2, Neo1,
Nes, Neurl1b, Nfat5, Nfatc1, Nfic, Nfix, Nfkb2, Niban2, Nin, Nipal1, Nlrc3, Noc2l, Nono, Nop56, Nop58, Notch2, Npm1, Nras, Nrep, Nrg1, Nrp1, Nrp2, Nsd2, Nsun2, Ntn1,
Ntn4, Nuak1, Nuak2, Nucb1, Nucleolin, Nudt4, Nuf2, Numbl, Nup107, Nup155, Nup160, Nup205, Nup85, Nup93, Nup98, Nusap1, Obsl1, Odc1, Olfm1, Olfml2b, Olfml3, Orai2, Os9, Osbpl5, Osmr,
Otud7b, Oxct1, P3h3, P4ha3, P4hb, Pa2g4, Pabpc1, Pacs2, Pak3, Pakap, Palm, Pappa2, Parpbp, Parva, Parvb, Pask, Pawr, Pbk, Pbx1, Pcbp4, Pcdh18, Pcdh19, Pcdhgc3, Pcdhgc5, Pclaf,
Pcna, Pcolce, Pcolce2, Pdcd6ip, Pdgfra, Pdgfrb, Pdia3, Pdia4, Pdia5, Pdia6, Pdk3, Pdlim1, Pdlim2, Pdlim5, Pdlim7, Pdpn, Pea15a, Peak1, Pelp1, Pfas, Pfn1, Pgm1, Phactr4, Phc2, Phf19,
Phf6, Phkg1, Phlda1, Phldb2, Phtf1, Pif1, Pigs, Pip4k2a, Pip5k1c, Pitpna, Pitpnc1, Pitrm1, Pla2g4a, Plat, Plau, Plaur, Plbd2, Plcb3, Plce1, Plcg2, Plec, Plekha2, Plekhg2, Plekhg4, Plekhg5,
Plekhh2, Plekho1, Plekho2, Plk1, Plk2, Plk4, Plod2, Plod3, Plp2, Plpp2, Plppr3, Pls3, Plxna1, Plxnb2, Plxnd1, Pmepa1, Pnp, Pola1, Pola2, Pold1, Pole, Polh, Polq, Polr1a, Rpa2,
Polr2a, Pop1, Pou6f1, Ppib, Ppic, Ppil1, Ppm1g, Ppm1l, Ppp1r12b, Ppp1r18, Pprc1, Prc1, Prdm4, Prdx4, Prdx5, Prep, Prim1, Prim2, Prkar1a, Prkca, Pkd2, Prkg2, Prmt1, Pros1, Prpf19,
Prpf8, Prps1, Prps2, Prr11, Prrc2a, Prrc2b, Prrc2c, Prrx1, Cap1, Psmd2, Ptbp1, Ptgfr, Ptgfrn, Ptgr1, Ptgs2, Ptma, Ptn, Ptpn23, Ptpn9, Ptprk, Ptrh1, Pwwp3b, Pxdn, Pxn, Pxylp1,
Pygo2, Rab11fip5, Rab31, Rac1, Racgap1, Rack1, Rad18, Rad21, Rad51ap1, Rad54l2, Rai14, Ralgds, Raly, Ranbp1, Rangap1, Rara, Rarg, Rasl11a, Rassf1, Rbbp4, Rbbp7, Rbfox2, Rbl1, Rbm15b, Rbms1,
Rbpj, Rcn1, Rcan2, Rcc2, Rcn2, Rcn3, Rcor1, Rell1, Retreg1, Rfc5, Rftn1, Rfwd3, Rgs12, Rhob, Rhobtb3, Rhoc, Rhod, Rin1, Rnase4, Rnd1, Rnf145, Rnf26, Rnh1, Rnpep, Rpa1,
Rpl4, Rpl41, Rpl6, Rplp0, Rpn1, Rpn2, Rps16, Rps2, Rps26, Rps3, Rps4x, Rps5, Rps6ka4, Rpsa, Rrm1, Rrm2, Rspo2, Runx1, Runx2, Ryk, S100a3, S100a4, S100a6, S1pr2, S1pr3,
Sack1d, Sae1, Sar1a, Sdc1, Sdc2, Sdc3, Sdc4, Sec14l1, Sec24d, Sec31a, Sec61a1, Selenof, Selenon, Selp, Sema3f, Sema5a, Sema7a, Senp1, Septin11, Septin8, Serpine1, Serpinh1, Sertad2, Sertad4, Setbp1,
Setd7, Sf3b3, Sf3b4, Sfrp1, Sfrp2, Sfxn3, Sgk1, SGO2, Spp1, Sh3bgrl3, Sh3bp2, Sh3bp4, Sh3d19, Sh3pxd2b, Shc2, Shcbp1, Sidt2, Sipa1l2, Ski, Skil, Skp2, Slc12a4, Slc18a1, Slc20a1, Slc25a12,
Slc25a13, Slc25a30, Slc25a37, Slc29a1, Slc30a4, Slc30a7, Slc38a1, Slc39a14, Slc39a6, Slc40a1, Slc44a1, Slc44a2, Slc4a8, Slc6a17, Slc6a8, Slc75a1, Slc7a6, Slco2a1, Slf2, Slit2, Slx4, Smad1, Smad7, Smarca4, Smarca5,
Smarcc1, Smc1a, Smc2, Smc4, Smc5, Smchd1, Smo, Smpd3, Smtn, Snai2, Snd1, Snrnp200, Snrpb, Snta1, Sntb2, Snx5, Snx9, Soat1, Socs2, Socs3, Socs5, Sox4, Sox9, Spag5, Sparc,
Spart, Spdl1, Spire2, Spns1, Sptan1, Src, Add1, Srebf2, Srf, Srgap3, Sri, Srm, Srpx2, Ssr1, Ssrp1, St3gal2, St3gal5, Stat3, Steap1, Steap3, Sting1, Stip1, Stmn1, Ston1, Stt3a,
Stx2, Stxbp1, Styk1, Sulf1, Supt16, Supt5, Suv39h1, Swap70, Synj2, Sytl2, Tacc1, Tacc3, Tagln, Tagln2, Tanc1, Tbc1d1, Tbc1d2b, Tbc1d9, Tbx15, Tcaf1, Tceal9, Tcf19, Tcf3, Tcof1, Tead1,
Tead2, Tedc1, Tent5b, Tes, Tfdp1, Tgfb1i1, Tgfb3, Tgfbi, Tgfbr2, Thbd, Thbs1, Thbs2, Thbs3, Tiam1, Tiam2, Ticrr, Timp1, Timp2, Timp3, Tinagl1, Tk1, Tlcd3a, Tln1, Tln2, Tlr2,
Tlr4, Tm4sf1, Tmem119, Tmem164, Tmem176b, Tmem254, Tmem43, Tmem63a, Tmpo, Tmsb4x, Tnc, Tnfaip1, Tnfrsf12a, Tnfrsf1b, Tnk2, Tnpo2, Tnrc18, Tns3, Tonsl, Top2a, Topbp1, Tpbg, Tpm1, Tpm2, Tpm3,
Tpm4, Tpst2, Tpx2, Trabd2b, Traf7, Tram1, Tram2, Trib1, Trib2, Trim24, Trim28, Trim47, Trim59, Trio, Troap, Trp53, Trrap, Tspan4, Tspan5, Tspan6, Tspan9, Ttk, Ttc28, Ttll12, Ttll4,
Ttll7, Ttyh3, Tuba1a, Tuba1b, Tuba1c, Tubb2a, Tubb4a, Tubb6, Tulp3, Tulp4, Twf1, Twsg1, Txlna, Txndc5, Txnrd1, Tyms, Tyro3, U2af2, Uaca, Uap1l1, Uba1, Ubap2, Ube2c, Ube2i, Ubqln2,
Uck2, Ugcg, Ugdh, Uggt1, Uhrf1, Uhrf2, Ulbp1, Umps, Usp54, Utp20, Vars1, Vash2, Vasn, Vcan, Vdr, Vgll3, Vgll4, Vim, Vmp1, Wasf2, Washc5, Wdhd1, Wdr1, Wdr3, Wdr35,
Wdr6, Wdr81, Wee1, Wls, Wnt16, Wsb1, Wsb2, Wwc1, Wwc2, Xpo1, Xpr1, Rad51, Ywhae, Ywhah, Ywhaq, Zbtb38, Zc3hav1l, Zcchc14, Zdhhc2, Zdhhc8, Zfhx3, Zfhx4, Zfp36l1, Zfp36l2, Zfp462,
Zfp503, Zfp521, Zfpm2, Zmiz1, Zwilch, Zyx

Set: GSE214596,GSE214598 1 V 2 ROSIGLITAZONE MOUSE
Study: GSE214596, GSE214598
